# APPL1

Organism: Homo sapiens
Source: Harmonizome dataset CM4AI KOLF21J CRISPRi Gene Perturbation Atlas
Set type: gene perturbation
Association: gene-gene perturbation associations by differential expression of gene A following perturbation of gene B
Measurement: gene expression by RNA-seq

adaptor protein, phosphotyrosine interaction, PH domain and leucine zipper containing 1. The protein encoded by this gene has been shown to be involved in the regulation of cell proliferation, and in the crosstalk between the adiponectin signalling and insulin signalling pathways. The encoded protein binds many other proteins, including RAB5A, DCC, AKT2, PIK3CA, adiponectin receptors, and proteins of the NuRD/MeCP1 complex. This protein is found associated with endosomal membranes, but can be released by EGF and translocated to the nucleus. [provided by RefSeq, Jul 2008] (NCBI Entrez Gene Database, 26060)

Increased expression (222):
SLC6A4 GLYAT PGBDF RASSF10 MYBPC3 NRAP SLC25A47 HBA1 PAX9 PAX6 PAX5 TNNI1 EPPIN USP29 SACK1A GPR52 SLC46A3 IGFL3 BTN1A1 PRICKLE4 AKR1C2 TSGA13 PDYN GYPB C19orf67
CRYGB PTK6 BFSP2 ATOH1 ADH7 BMP5 CPLX4 LDHC GSTT2 MPP4 CORT CX3CR1 GFI1 THRSP BHLHE40 ZNF556 GMFG OR1L8 TNS4 SMIM9 ACVRL1 F2 MYL3 NYAP2 SPMIP7
CEACAM4 WDR64 TTR DOK2 TSPAN1 F5 OR7D2 TUBA4B GDF9 GPR85 PNLIPRP3 SFTPA2 FAM240C CIMAP1B C17orf113 GNG5B TBXT GMCL2 LINS1 VSIR DEFB108B ERVW-1 S100B C1QL2 ZBTB11
PCDHA2 FOXD1 COX7A1 CD300LG RLBP1 ATP13A4 ISM2 LDHD UPK3B ZBTB16 NXPE4 SLC9A3 BHLHA9 TACSTD2 CACNA1S CXCL14 CBLN3 LIX1 OR51B5 SCN10A CCR6 ALB SPAG6 ACKR3 GABRB1
TNR KLHL1 BTNL8 DEFB107B CAMK2B APOC2 POU2AF1 DRD2 EDN1 CCL25 SUN3 ZXDB PRAM1 MAGEB17 GBA3 PYHIN1 STAB1 SPTBN5 CTF1 C2CD4A BAHCC1 COMP CRYBA1 GSTA1 NR5A1
GPR61 GPR62 PRTN3 LGALS13 DEFB135 TSPAN19 SLC4A1 PTPN22 CYP26B1 CER1 KLK12 CATIP GOLGA8N IGF2 KLK5 KLK3 HK3 GPR142 KCNH3 HTR4 TMPRSS15 IL17B CHIA IL17D LPO
NLRP9 ASCL2 LKAAEAR1 DBH IFI27 WFDC11 PSMA8 GCM2 ACTR3C LRRC74A RGR FUT6 GH2 MAEL SMARCA2 ENKUR POU3F4 TARBP1 ARHGAP28 FXYD6 CHTF8 MACROD2 ANKMY1 FMN2 PER3
KLK14 LOC122455342 GOLT1B CLBA1 RGS11 PLPP2 CCDC74A DNAJA3 RAB25 BCL9L KANSL1L SREBF2 SPHK2 NSL1 RFTN2 AGBL3 CRYM DIAPH1 LONRF1 TUB CD37 TRIM6 JAM2 LHX4 VWA8
HEBP1 TMEM230 SETD9 ZNF783 CLDN18 TMEM258 MEX3A AEN LRRN2 CORO1C CCDC110 WWC1 TRPV2 EXT1 POLD4 ARMCX3 SSC4D GALNT13 AP3S2 MOCS2 OTUD1 OSTF1

Decreased expression (114):
ABCB5, SVOPL, MSH4, SKI, FKBP2, TMOD1, DOT1L, CIDEB, NOMO3, CCDC63, PKHD1L1, ACOT6, SLC27A3, MOB1A, PRDX3, KIAA1143, LRRC32, ECE2, CA1, POTEJ, FBLN7, PRSS36, SHE, PRDM1, SPDEF,
NIPSNAP3B, PARP3, HTR6, NHLRC1, TBX3, GBX1, KLK4, KISS1, MYL10, RIPPLY2, PNPLA1, TBC1D3L, INSM1, GPR68, CRHR1, ITM2C, CASQ1, TMEM238L, CIMIP4, SLC11A1, DRD3, CALR3, NXT1, NUP58, PIRT,
MYOZ1, APPL1, USP33, NR4A2, GRK7, PCYOX1, SFMBT1, BCKDHA, ENDOV, ZNF207, BRD4, MPZL1, TNFAIP3, KANSL1, ZNF704, CTBP2, TMEM265, B3GALT4, ZWILCH, THAP11, CLP1, NUMA1, GPX4, RABL6, UBXN2A,
CEP170B, SCAI, ENOX1, KCNMB4, UAP1, PSMB4, KDELR3, KLHL14, KCTD13, PXDC1, HS3ST3A1, ALKBH2, QDPR, SPATA18, RHBDL2, POLE4, AMMECR1, TTLL5, PPP1R3C, CXCL3, TIGD7, DDRGK1, PRKAB2, SCUBE2, GTF2IRD1,
CCNL2, RAI14, HCK, PTN, KMT5C, PRIM2, FLRT1, NRG2, PTGDS, GABRQ, MYT1L, VPS45, TRPC1, FBXO7
